Set: Vilanterol_NCI-H1792
Species: Homo sapiens
Database: Harmonizome dataset Tahoe Therapeutics Tahoe 100M Perturbation Atlas
Description: Vilanterol perturbation in NCI-H1792 cell line (Tahoe Therapeutics)
Set type: drug perturbation
Association: gene-drug perturbation associations by differential expression of gene following drug perturbation
Measurement: gene expression by RNA-seq

Increased expression (100):
AKAP12, ITGA2, NTN4, HSP90B1, HMGA2, GLCCI1, SIPA1L1, GAPDH, FTL, HIPK2, MT2A, RPS6, LHFPL2, PLOD2, PITPNC1, WLS, PMEPA1, ECE1, GFPT2, DSCAM, P4HA1, ALCAM, ZNF638, ATP2B1, INTS6,
ARHGAP5, TPST1, AADAC, MAGI2, MYC, MARCKS, HSPA5, BIRC3, EIF2AK2, SQSTM1, IRAK2, WWTR1, SYT1, EPS8, TXNIP, GAREM1, ANKRD28, NAP1L1, MED13, NR3C1, STAT3, FBXO11, IL1R1, APLP2, BPTF,
HILPDA, BASP1, LAMC1, PLIN2, ZBTB38, RPS8, RDX, LAMA4, RPS19, FNIP2, OXSR1, STK38L, SVIL, PDGFA, SFTPA2, FN1, MBNL1, BAZ1A, WAC, SLC38A2, IFI44L, RPLP1, KSR1, KYNU, KTN1,
RHCG, RIOK3, GFPT1, B2M, COXFA4L3, MAST4, ENO1, PHF14, RNF24, PDLIM5, CPM, RPL34, DCAF6, TANC2, IL6ST, RNF144A, ERN1, SYAP1, ITPR1, IGF2BP2, PDIA4, KLHL24, SYNE2, RPS27, STAG2

Decreased expression (100):
CXCL8, NAMPT, PDE4D, RBMS3, FNDC3B, SDK1, CDH13, OSMR, AGAP1, TMSB10, GPRC5A, P4HB, APBB2, GPC6, IGFBP3, AKAP13, EFNA5, PTPN12, GRB10, KMT2C, DPYD, HIF1A, PTGS2, LOX, FAM20C,
PSD3, DLG1, SRGAP1, NBAS, CDCP1, NDRG1, ZMYND8, CD44, PID1, TRIO, VEGFA, USP34, DNER, NRG1, STC1, MON2, EXOC4, TFPI2, FUT8, SAMD4A, CNOT2, LRRC49, NAV3, BIRC6, MTSS1,
ABCA1, MSRB3, ZBTB20, ATG7, BTBD9, AK1, EGFR, GALNT18, NPC1, DENND1A, CSGALNACT1, CACNA2D3, SCD, PCBP2, TMEM165, ZNF292, AKT3, SLC5A3, RBM39, NFKBIZ, TM4SF1, PTGIS, UBR4, FRMD4A, ATP13A3,
SLC43A3, SS18, ADAMTS6, ENO2, PARD3, FTH1, SERPINE1, CTNNBL1, BRIP1, COG5, TIMP3, TIMP1, DYM, KANSL1, TMEM131, TMTC1, BMAL2, ZFAND3, SPRED2, HPCAL1, TTC28, METTL15, MAP3K5, COL12A1, MRPS6
